# PF-514273

Organism: Homo sapiens
Source: Enrichr library Proteomics Drug Atlas 2023
Set type: proteins whose abundance changes after treatment with a compound
Resource: https://www.nature.com/articles/s41587-022-01539-0

Up-regulated or higher (145):
- ABCC9 (ATP binding cassette subfamily C member 9)
- ADAM11 (ADAM metallopeptidase domain 11)
- ADAMTS7 (ADAM metallopeptidase with thrombospondin type 1 motif 7)
- ADIPOR1 (adiponectin receptor 1)
- AGAP1 (ArfGAP with GTPase domain, ankyrin repeat and PH domain 1)
- AKT1S1 (AKT1 substrate 1)
- AMOT (angiomotin)
- ANGPTL4 (angiopoietin like 4)
- ANKRD26 (ankyrin repeat domain 26)
- ATAD5 (ATPase family AAA domain containing 5)
- ATF6B (activating transcription factor 6 beta)
- ATL1 (atlastin GTPase 1)
- ATXN7L3 (ataxin 7 like 3)
- B3GALNT1 (beta-1,3-N-acetylgalactosaminyltransferase 1 (Globoside blood group))
- BBS1 (Bardet-Biedl syndrome 1)
- BBS10 (Bardet-Biedl syndrome 10)
- BICRAL (BICRA like chromatin remodeling complex associated protein)
- CABLES2 (Cdk5 and Abl enzyme substrate 2)
- CASP10 (caspase 10)
- CCDC71L (coiled-coil domain containing 71 like)
- CEBPB (CCAAT enhancer binding protein beta)
- CELSR1 (cadherin EGF LAG seven-pass G-type receptor 1)
- CHPF (chondroitin polymerizing factor)
- CLASP1 (cytoplasmic linker associated protein 1)
- CLASP2 (cytoplasmic linker associated protein 2)
- CNTRL (centriolin)
- COMMD5 (COMM domain containing 5)
- COMMD9 (COMM domain containing 9)
- CTNND2 (catenin delta 2)
- DCLK2 (doublecortin like kinase 2)
- DHDDS (dehydrodolichyl diphosphate synthase subunit)
- DISP2 (dispatched RND transporter family member 2)
- DNAH12 (dynein axonemal heavy chain 12)
- DNAH2 (dynein axonemal heavy chain 2)
- DOCK11 (dedicator of cytokinesis 11)
- ELFN1 (extracellular leucine rich repeat and fibronectin type III domain containing 1)
- ELOVL6 (ELOVL fatty acid elongase 6)
- ENPP1 (ectonucleotide pyrophosphatase/phosphodiesterase 1)
- ENTPD7 (ectonucleoside triphosphate diphosphohydrolase 7)
- ESCO2 (establishment of sister chromatid cohesion N-acetyltransferase 2)
- FAM117B (family with sequence similarity 117 member B)
- FANCM (FA complementation group M)
- FOXP4 (forkhead box P4)
- FRMPD3 (FERM and PDZ domain containing 3)
- FXR1 (FMR1 autosomal homolog 1)
- GAREM1 (GRB2 associated regulator of MAPK1 subtype 1)
- GDF15 (growth differentiation factor 15)
- GK5 (glycerol kinase 5)
- GPR179 (G protein-coupled receptor 179)
- GRID1 (glutamate ionotropic receptor delta type subunit 1)
- GSTM5 (glutathione S-transferase mu 5)
- HIVEP2 (HIVEP zinc finger 2)
- HNRNPA1 (heterogeneous nuclear ribonucleoprotein A1)
- HOXA7 (homeobox A7)
- HOXB9 (homeobox B9)
- IFIH1 (interferon induced with helicase C domain 1)
- ITGB3BP (integrin subunit beta 3 binding protein)
- ITPRIP (inositol 1,4,5-trisphosphate receptor interacting protein)
- JAK2 (Janus kinase 2)
- JUN (Jun proto-oncogene, AP-1 transcription factor subunit)
- KATNBL1 (katanin regulatory subunit B1 like 1)
- KDM5B (lysine demethylase 5B)
- KHDRBS3 (KH RNA binding domain containing, signal transduction associated 3)
- KIF27 (kinesin family member 27)
- KIF3C (kinesin family member 3C)
- KLF3 (KLF transcription factor 3)
- KLHDC3 (kelch domain containing 3)
- LIFR (LIF receptor subunit alpha)
- LIPA (lipase A, lysosomal acid type)
- LIPT1 (lipoyltransferase 1)
- MCL1 (MCL1 apoptosis regulator, BCL2 family member)
- MEGF8 (multiple EGF like domains 8)
- METRN (meteorin, glial cell differentiation regulator)
- MIDN (midnolin)
- MKS1 (MKS transition zone complex subunit 1)
- MLPH (melanophilin)
- MMP15 (matrix metallopeptidase 15)
- MRPL30 (mitochondrial ribosomal protein L30)
- MT1X (metallothionein 1X)
- MT2A (metallothionein 2A)
- MTFR2 (mitochondrial fission regulator 2)
- MZT2B (mitotic spindle organizing protein 2B)
- NAPEPLD (N-acyl phosphatidylethanolamine phospholipase D)
- NIBAN1 (niban apoptosis regulator 1)
- NOVA2 (NOVA alternative splicing regulator 2)
- OTX1 (orthodenticle homeobox 1)
- PABPN1 (poly(A) binding protein nuclear 1)
- PDP2 (pyruvate dehydrogenase phosphatase catalytic subunit 2)
- PIGX (phosphatidylinositol glycan anchor biosynthesis class X)
- PITX1 (paired like homeodomain 1)
- PLAU (plasminogen activator, urokinase)
- PLPP6 (phospholipid phosphatase 6)
- PLXNB1 (plexin B1)
- PPP1R15B (protein phosphatase 1 regulatory subunit 15B)
- PRELID3B (PRELI domain containing 3B)
- PRICKLE3 (prickle planar cell polarity protein 3)
- RAB12 (RAB12, member RAS oncogene family)
- RAB36 (RAB36, member RAS oncogene family)
- RANBP17 (RAN binding protein 17)
- RAPGEF2 (Rap guanine nucleotide exchange factor 2)
- RFNG (RFNG O-fucosylpeptide 3-beta-N-acetylglucosaminyltransferase)
- RNF185 (ring finger protein 185)
- RNF6 (ring finger protein 6)
- S100PBP (S100P binding protein)
- SDE2 (spliceosome associated SDE2)
- SEC11C (SEC11 homolog C, signal peptidase complex subunit)
- SEMA3B (semaphorin 3B)
- SEMA4C (semaphorin 4C)
- SEMA4G (semaphorin 4G)
- SERPINB8 (serpin family B member 8)
- SH2B3 (SH2B adaptor protein 3)
- SIGIRR (single Ig and TIR domain containing)
- SINHCAF (SIN3-HDAC complex associated factor)
- SLC16A6 (solute carrier family 16 member 6)
- SLC19A2 (solute carrier family 19 member 2)
- SLC25A14 (solute carrier family 25 member 14)
- SLC25A33 (solute carrier family 25 member 33)
- SLC35A3 (solute carrier family 35 member A3)
- SMARCD3 (SWI/SNF related BAF chromatin remodeling complex subunit D3)
- SPEG (striated muscle enriched protein kinase)
- SRD5A3 (steroid 5 alpha-reductase 3)
- SREBF1 (sterol regulatory element binding transcription factor 1)
- STARD7 (StAR related lipid transfer domain containing 7)
- SYNE1 (spectrin repeat containing nuclear envelope protein 1)
- SYTL3 (synaptotagmin like 3)
- TCP11L1 (t-complex 11 like 1)
- TIGD2 (tigger transposable element derived 2)
- TMEM98 (transmembrane protein 98)
- TTLL5 (tubulin tyrosine ligase like 5)
- VGF (VGF nerve growth factor inducible)
- XBP1 (X-box binding protein 1)
- ZBTB41 (zinc finger and BTB domain containing 41)
- ZC3H12C (zinc finger CCCH-type containing 12C)
- ZFAT (zinc finger and AT-hook domain containing)
- ZFP1 (ZFP1 zinc finger protein)
- ZIC2 (Zic family zinc finger 2)
- ZNF106 (zinc finger protein 106)
- ZNF324 (zinc finger protein 324)
- ZNF354B (zinc finger protein 354B)
- ZNF362 (zinc finger protein 362)
- ZNF395 (zinc finger protein 395)
- ZNF579 (zinc finger protein 579)
- ZNF696 (zinc finger protein 696)
- ZNF768 (zinc finger protein 768)
- ZNHIT1 (zinc finger HIT-type containing 1)

Down-regulated or lower (141):
MR1 RASSF3 SET CD63 DKK1 CKS2 BCS1L SF3B4 HELQ STMN1 PEBP1 TACC3 RARA SLC2A3 SLC26A6 RNF139 CKS1B FTL SLC4A11 FKBP1A CCDC158 STMN2 SF1 FUNDC1 ARHGDIA
E2F1 CD55 AMDHD1 TIMM8B MYH13 NDFIP1 TTLL4 B2M SLC71A2 ATP13A2 NENF MSANTD2 SLC61A1 ZXDC SEMA7A PTTG1IP DRC9 DERPC DPYD TPM3 DOHH NDUFAB1 PYGO2 ZNF707 LANCL3
MAX MSMO1 SESN2 BRD7 MTUS2 TMEM39B CRIM1 FAM124A MTPN FUBP1 TSPAN3 LRRC58 VMP1 PPARGC1B TTC39A COL6A3 NRBF2 UQCRH FPGS GON7 EIF4EBP2 GPAM NUCB1 GHITM PLSCR1
GRAMD2B SEC14L1 SLC38A12 TENT2 ZWINT FOXO1 BAG3 MTCH2 MIF SF3B5 C7 ZRANB1 FOSL1 REEP1 SRSF9 TRAM2 SNRPC HNRNPU HMGCR COX19 PRR14L PPIE RIOX1 JPT2 COX16
PDLIM1 MTRF1 TDRKH AZGP1 ENO1 ZNF276 PSME1 DMTF1 FAM171A2 ZNF564 PPTC7 IGFBP5 TM7SF2 HGH1 NIN FTH1 SDHAF4 ZNF440 TBCA ALG10B PLPP3 PLEKHF1 SERBP1 SASH1 WIPI1
WLS CALM2 PFDN4 CYP2U1 DGAT1 SPTA1 FABP5 MSRB2 TRIAP1 TAMM41 FRK C5 GMNN RNF145 DBI GLRX5
